Gene set: FQI-2
Species: Homo sapiens
Database: Harmonizome dataset LINCS L1000 CMAP Chemical Perturbation Consensus Signatures
Set type: small molecule perturbation
Association: gene-small molecule associations by differential expression of gene following small molecule perturbation
Measurement: gene expression by L1000 assay

Increased expression (37):
- H2BC12 (H2B clustered histone 12)
- H2BC9 (H2B clustered histone 9)
- PODXL (podocalyxin like)
- AURKA (aurora kinase A)
- YTHDF1 (YTH N6-methyladenosine RNA binding protein F1)
- KIF20A (kinesin family member 20A)
- OSBPL3 (oxysterol binding protein like 3)
- H1-2 (H1.2 linker histone, cluster member)
- PTTG1IP (PTTG1 interacting protein)
- H2AC6 (H2A clustered histone 6)
- MT1E (metallothionein 1E)
- SDC3 (syndecan 3)
- LEFTY1 (left-right determination factor 1)
- PLK1 (polo like kinase 1)
- GAS2L1 (growth arrest specific 2 like 1)
- U2AF1 (U2 small nuclear RNA auxiliary factor 1)
- SESN1 (sestrin 1)
- BMPR2 (bone morphogenetic protein receptor type 2)
- CCNA2 (cyclin A2)
- H2BC11 (H2B clustered histone 11)
- MYO5A (myosin VA)
- CXCL3 (C-X-C motif chemokine ligand 3)
- PSMD9 (proteasome 26S subunit, non-ATPase 9)
- ARHGAP45 (Rho GTPase activating protein 45)
- TPM1 (tropomyosin 1)
- HSPD1 (heat shock protein family D (Hsp60) member 1)
- MAPKAPK2 (MAPK activated protein kinase 2)
- SH2B3 (SH2B adaptor protein 3)
- H2BC5 (H2B clustered histone 5)
- LRRC59 (leucine rich repeat containing 59)
- GALNT2 (polypeptide N-acetylgalactosaminyltransferase 2)
- DYNLL1 (dynein light chain LC8-type 1)
- UBE2S (ubiquitin conjugating enzyme E2 S)
- WWC2 (WW and C2 domain containing 2)
- JUN (Jun proto-oncogene, AP-1 transcription factor subunit)
- GAS6 (growth arrest specific 6)
- RTF2 (replication termination factor 2)

Decreased expression (56):
- UBE2C (ubiquitin conjugating enzyme E2 C)
- CDK1 (cyclin dependent kinase 1)
- TOP2A (DNA topoisomerase II alpha)
- TOMM70 (translocase of outer mitochondrial membrane 70)
- UBE2A (ubiquitin conjugating enzyme E2 A)
- FIS1 (fission, mitochondrial 1)
- TNFSF13B (TNF superfamily member 13b)
- MCM6 (minichromosome maintenance complex component 6)
- HELLS (helicase, lymphoid specific)
- GINS1 (GINS complex subunit 1)
- PCNA (proliferating cell nuclear antigen)
- PGD (phosphogluconate dehydrogenase)
- CCNE2 (cyclin E2)
- RRM2 (ribonucleotide reductase regulatory subunit M2)
- TPT1 (tumor protein, translationally-controlled 1)
- ZWINT (ZW10 interacting kinetochore protein)
- RAB5IF (RAB5 interacting factor)
- TYMS (thymidylate synthetase)
- RGS17 (regulator of G protein signaling 17)
- RDH5 (retinol dehydrogenase 5)
- RHOBTB1 (Rho related BTB domain containing 1)
- GNPDA1 (glucosamine-6-phosphate deaminase 1)
- MLLT11 (MLLT11 transcription factor 7 cofactor)
- AKR1B10 (aldo-keto reductase family 1 member B10)
- TRIM16 (tripartite motif containing 16)
- ATP1B1 (ATPase Na+/K+ transporting subunit beta 1)
- AURKB (aurora kinase B)
- MELK (maternal embryonic leucine zipper kinase)
- PHKA2 (phosphorylase kinase regulatory subunit alpha 2)
- CHEK2 (checkpoint kinase 2)
- KIF11 (kinesin family member 11)
- SLC16A4 (solute carrier family 16 member 4)
- ABCC2 (ATP binding cassette subfamily C member 2)
- TRPC1 (transient receptor potential cation channel subfamily C member 1)
- DCLRE1C (DNA cross-link repair 1C)
- SNAP25 (synaptosome associated protein 25)
- ASF1B (anti-silencing function 1B histone chaperone)
- RAD51AP1 (RAD51 associated protein 1)
- AQP7 (aquaporin 7)
- ZNF133 (zinc finger protein 133)
- PCLAF (PCNA clamp associated factor)
- RRM1 (ribonucleotide reductase catalytic subunit M1)
- ZNF750 (zinc finger protein 750)
- PAX5 (paired box 5)
- PLCXD1 (phosphatidylinositol specific phospholipase C X domain containing 1)
- HILPDA (hypoxia inducible lipid droplet associated)
- TTC17 (tetratricopeptide repeat domain 17)
- TOPBP1 (DNA topoisomerase II binding protein 1)
- SCAND1 (SCAN domain containing 1)
- PGM1 (phosphoglucomutase 1)
- RAB3GAP2 (RAB3 GTPase activating non-catalytic protein subunit 2)
- VPS72 (vacuolar protein sorting 72 homolog)
- ERGIC3 (ERGIC and golgi 3)
- MEOX2 (mesenchyme homeobox 2)
- FEN1 (flap structure-specific endonuclease 1)
- AAR2 (AAR2 splicing factor)
